Organism: Homo sapiens
Source: Harmonizome dataset LINCS L1000 CMAP Signatures of Differentially Expressed Genes for Small Molecules
Set type: small molecule perturbation
Association: gene-small molecule associations by differential expression of gene following small molecule perturbation
Measurement: gene expression by L1000 assay

Increased expression (66):
1060P11.3, ABHD4, ACBD3, AHSA1, AKAP9, ALDH2, ARID4B, ASNS, BCL11A, CAB39, CALCOCO2, CCL18, CEACAM5, CHAC1, CHORDC1, CLIC4, COMP, CTTN, DNAJA1, DNAJB1, DNAJB2, EPCAM, EPHX1, FIS1, FXR1,
GAS6, GULP1, HECA, HMOX1, HSP90AA1, HSPA1A, HSPA2, HSPA4L, HSPA6, HSPA8, HSPD1, HSPH1, HTATIP2, IFI27, IGL, IL1R2, IPO13, JMJD6, KIAA0930, KLHL9, LTBP2, LUM, MAP7, MMP12, MYB,
MYO1D, P4HA2, PAPOLA, PERP, PPP2R5E, PSAT1, RND3, RPS4Y1, SH3BP4, SORBS2, SPR, STC2, SULF1, TMEM45A, TRIM2, VCAM1

Decreased expression (67):
- CYP1B1 (cytochrome P450 family 1 subfamily B member 1)
- AKAP12 (A-kinase anchoring protein 12)
- RPP38 (ribonuclease P/MRP subunit p38)
- EIF5A (eukaryotic translation initiation factor 5A)
- RDX (radixin)
- RPS11 (ribosomal protein S11)
- ATP6V0E1 (ATPase H+ transporting V0 subunit e1)
- PHLDA1 (pleckstrin homology like domain family A member 1)
- RPL37A (ribosomal protein L37a)
- KYNU (kynureninase)
- CD36 (CD36 molecule (CD36 blood group))
- CHST2 (carbohydrate sulfotransferase 2)
- APOD (apolipoprotein D)
- GPC3 (glypican 3)
- TFPI (tissue factor pathway inhibitor)
- RRP8 (ribosomal RNA processing 8)
- TGFBR3 (transforming growth factor beta receptor 3)
- DHRS2 (dehydrogenase/reductase 2)
- PLN (phospholamban)
- EDNRA (endothelin receptor type A)
- TIPARP (TCDD inducible poly(ADP-ribose) polymerase)
- PLAC8 (placenta associated 8)
- ACTG2 (actin gamma 2, smooth muscle)
- KCNN4 (potassium calcium-activated channel subfamily N member 4)
- G0S2 (G0/G1 switch 2)
- CNPY3 (canopy FGF signaling regulator 3)
- NID1 (nidogen 1)
- C7 (complement C7)
- PTN (pleiotrophin)
- ELK3 (ETS transcription factor ELK3)
- ID3 (inhibitor of DNA binding 3)
- HNMT (histamine N-methyltransferase)
- S100A11 (S100 calcium binding protein A11)
- SRPX (sushi repeat containing protein X-linked)
- GRWD1 (glutamate rich WD repeat containing 1)
- GNAS (GNAS complex locus)
- INSIG1 (insulin induced gene 1)
- PEG3 (paternally expressed 3)
- PPA1 (inorganic pyrophosphatase 1)
- NAP1L1 (nucleosome assembly protein 1 like 1)
- ADIPOQ (adiponectin, C1Q and collagen domain containing)
- ID2 (inhibitor of DNA binding 2)
- SRC (SRC proto-oncogene, non-receptor tyrosine kinase)
- KCTD12 (potassium channel tetramerization domain containing 12)
- FHL1 (four and a half LIM domains 1)
- CHRDL1 (chordin like 1)
- SCML1 (Scm polycomb group protein like 1)
- MMP7 (matrix metallopeptidase 7)
- DES (desmin)
- EDNRB (endothelin receptor type B)
- RGS10 (regulator of G protein signaling 10)
- SERPINB2 (serpin family B member 2)
- CEBPA (CCAAT enhancer binding protein alpha)
- PEG10 (paternally expressed 10)
- LPAR6 (lysophosphatidic acid receptor 6)
- SOBP (sine oculis binding protein homolog)
- LGALS3 (galectin 3)
- CD59 (CD59 molecule (CD59 blood group))
- MSMO1 (methylsterol monooxygenase 1)
- PITPNC1 (phosphatidylinositol transfer protein cytoplasmic 1)
- SORBS1 (sorbin and SH3 domain containing 1)
- MYC (MYC proto-oncogene, bHLH transcription factor)
- LPL (lipoprotein lipase)
- ALDH1A2 (aldehyde dehydrogenase 1 family member A2)
- TNC (tenascin C)
- ZFP36L1 (ZFP36 like 1 zinc finger CCCH-type)
- IFRD2 (interferon related developmental regulator 2)

Gene list: BRD-K65503129_-666_MCF7_6.0_h_10.0_um
